Organism: Homo sapiens
Source: Harmonizome dataset NIBR DRUG-seq U2OS MoA Box Gene Expression Profiles
Set type: drug perturbation
Association: gene-drug perturbation associations by differential expression of gene following drug perturbation
Measurement: gene expression by RNA-seq

Increased expression (7):
- SELENOW (selenoprotein W)
- TMSB10 (thymosin beta 10)
- MT1E (metallothionein 1E)
- C11orf24 (chromosome 11 open reading frame 24)
- SLC25A21 (solute carrier family 25 member 21)
- RPS2 (ribosomal protein S2)
- CSRP1 (cysteine and glycine rich protein 1)

Decreased expression (5):
MAGED1, LAMTOR4, CCT7, RPS28, RPS3

Gene list: AA-31-YE07_1uM
Dose=1uM, Chrysin, Apoptosis Inducers;Breast Cancer-Resistant Protein (BCRP;Antiinflammatory Drugs;ABCG2) Inhibitors;Antioxidants targeting ABCG2, HSD17B10, HSD17B7, HSD17B2, HSD17B8, HSD17B6, HSD17B12, HSD17B11, HSD17B14, HSD17B13 (Novartis, 5281607)
Link: https://pubchem.ncbi.nlm.nih.gov/compound/5281607
